Gene set: BRD-K59308946
Species: Homo sapiens
Database: Harmonizome dataset LINCS L1000 CMAP Chemical Perturbation Consensus Signatures
Set type: small molecule perturbation
Association: gene-small molecule associations by differential expression of gene following small molecule perturbation
Measurement: gene expression by L1000 assay

Increased expression (44):
- GNAI1 (G protein subunit alpha i1)
- BCAS1 (brain enriched myelin associated protein 1)
- ELOVL6 (ELOVL fatty acid elongase 6)
- DAXX (death domain associated protein)
- GRM6 (glutamate metabotropic receptor 6)
- ENOPH1 (enolase-phosphatase 1)
- ERMP1 (endoplasmic reticulum metallopeptidase 1)
- VDAC1 (voltage dependent anion channel 1)
- PRG3 (proteoglycan 3, pro eosinophil major basic protein 2)
- RALB (RAS like proto-oncogene B)
- SYCP1 (synaptonemal complex protein 1)
- SLC1A4 (solute carrier family 1 member 4)
- CLU (clusterin)
- CAMTA1 (calmodulin binding transcription activator 1)
- ARPC1A (actin related protein 2/3 complex subunit 1A)
- KDM4C (lysine demethylase 4C)
- GNB1 (G protein subunit beta 1)
- KIF3C (kinesin family member 3C)
- CUL1 (cullin 1)
- MPO (myeloperoxidase)
- TET3 (tet methylcytosine dioxygenase 3)
- CELSR2 (cadherin EGF LAG seven-pass G-type receptor 2)
- HK2 (hexokinase 2)
- BEX1 (brain expressed X-linked 1)
- UXS1 (UDP-glucuronate decarboxylase 1)
- AGBL5 (AGBL carboxypeptidase 5)
- RAB40B (RAB40B, member RAS oncogene family)
- CKS2 (CDC28 protein kinase regulatory subunit 2)
- DLG1 (discs large MAGUK scaffold protein 1)
- EPX (eosinophil peroxidase)
- RNF8 (ring finger protein 8)
- PALM (paralemmin)
- BICD2 (BICD cargo adaptor 2)
- SH3BP5 (SH3 domain binding protein 5)
- SHC3 (SHC adaptor protein 3)
- ARHGEF9 (Cdc42 guanine nucleotide exchange factor 9)
- RHOB (ras homolog family member B)
- SSH1 (slingshot protein phosphatase 1)
- RCL1 (RNA terminal phosphate cyclase like 1)
- MXI1 (MAX interactor 1, dimerization protein)
- KLF3 (KLF transcription factor 3)
- SLC2A1 (solute carrier family 2 member 1)
- NELFE (negative elongation factor complex member E)
- TSPO2 (translocator protein 2)

Decreased expression (51):
HSD17B10 ENOSF1 APBB2 SLA ZBTB16 TMC5 CNDP2 MRPS2 ACOX2 RAB11FIP2 SLC46A3 CIB1 CCL25 ITGB1BP2 OLR1 MFGE8 CCR1 PIERCE1 PSME2 SURF1 TPCN1 PLEKHS1 CNR1 EDAR DES
HOXA5 TRAF5 POPDC2 MTTP CLEC5A SLC4A4 TREH PDLIM4 COQ4 REG3A SLCO2B1 PDZRN3 CISD1 SKP2 ADORA3 DEFA5 TM4SF20 GPATCH2 PAEP DPEP1 CNN1 HS3ST2 NMT1 QTRT1 ENPEP
SNF8
